Organism: Homo sapiens
Source: Harmonizome dataset Tahoe Therapeutics Tahoe 100M Perturbation Atlas
Set type: drug perturbation
Association: gene-drug perturbation associations by differential expression of gene following drug perturbation
Measurement: gene expression by RNA-seq

Increased expression (100):
IGFBP3, NDRG1, NKAIN3, VEGFA, CXCL8, CDH13, GBE1, EXT1, STC1, FNDC3B, GOLGB1, JARID2, ZSWIM6, SPOCK1, HIVEP2, PLOD2, ITGA2, ZBTB20, ST3GAL1, FN1, BNIP3L, EGFR, GLIS3, NAV2, RABGEF1,
SEMA5A, CLMP, GOLGA4, DOCK5, ASAP1, PDIA5, PSD3, DPYD, MACF1, FBN1, FNIP1, KCNMA1, NAV1, HM13, MYH9, RAB2A, MMAB, VPS13B, LPP, SOD2, TTC3, TRIO, NALF1, SP100, LIMS1,
PGM3, CD44, FAM107B, ARFGAP3, FMNL2, MTSS1, RND3, TGFBI, GFPT2, AGAP1, HSPA8, RPS2, MMP3, MLF1, PLEC, ZBTB38, CMIP, NFATC2, AGO3, SEC22A, CLTC, PTPRG, ARIH1, ZCCHC7, GFPT1,
TTC28, CDK13, PICALM, ATXN1, SUPT3H, ANKHD1, SEC31A, TRPS1, AKAP9, LRRFIP1, PALM2AKAP2, BRD2, IL6, TMF1, SQSTM1, PDLIM5, CSPP1, MTDH, SDC2, PPP1R15A, VMP1, RFX3, ATF4, MYO10, SLC4A7

Decreased expression (100):
HSPA5 VIM COL1A1 GAPDH PTMA SPARC TMSB10 COL1A2 SERPINE1 ATP13A3 ERO1A ANXA2 PABPC1 USP3 CANX HSP90B1 RTN4 NAMPT TNFRSF10B FTL PGK1 TFPI TOP2A LMAN1 NUCKS1
CAVIN1 CALR WSB1 RPL35A MARCKS YBX1 PTP4A2 SEPTIN7 ZNF292 PLAUR HIF1A KDM3A ICAM1 HSP90AA1 MT2A HNRNPA2B1 NPEPPS HMGB1 RAD21 ACSL3 ANLN CAV1 QKI TPM4 MT1X
ITGA5 OGA CDH2 RHEB FAM162A KLF7 ADAM9 RIPK2 CALM1 RPL19 IER3 ARHGAP29 SF3B2 ECT2 NFIX GARS1 ELL2 RPL12 TUBA1B TMSB4X WDR45B HMGB2 UQCRB RNF145 RPS27A
UBR5 RBPJ SMAD3 RPS24 RPLP1 APOLD1 PXDN CSF1 KMT2E P4HA2 HNRNPH1 XPO7 MTF2 KPNB1 PDIA4 RPL23 ARL6IP1 SLC25A36 SCD TMEM123 GPRC5A ITGAV EPS8 HAS2 YWHAB

Set: AZD-8055_HS-578T
AZD-8055 perturbation in HS-578T cell line (Tahoe Therapeutics)
